Organism: Homo sapiens
Source: Harmonizome dataset CM4AI KOLF21J CRISPRi Gene Perturbation Atlas
Set type: gene perturbation
Association: gene-gene perturbation associations by differential expression of gene A following perturbation of gene B
Measurement: gene expression by RNA-seq

Increased expression (244):
DHRS9 C6orf118 LGALS4 ERLEC1 RNF133 LRRC71 ZAR1L SPACA3 GAD2 BOLA2 CAPS VCX3B CYP4F12 C3orf22 MS4A14 OCSTAMP EXOC3L1 ATP2B3 TCP11 IL2RB ACOT12 KRTAP5-2 TPRX1 ABCA9 LAG3
PLA2G1B SHISA3 TCN1 KCNK15 ANXA1 CPLX1 PADI4 RP1 GALNT5 GPD1 CYP2C9 CYP2C8 PLCZ1 WFDC13 R3HDM2 TSSK1B PRG2 PASD1 PADI1 MYOM2 CLEC3A GJA9 OLAH FCER2 TNFRSF13B
HTR6 ASB15 CHRNG CYP3A4 ROBO4 GPR6 RAET1E NXPE4 ITK PCDHB11 PTPRC CCR6 NKX2-6 IL31RA DNMT3L TBX21 SIGLECL1 SCRT2 SLAMF7 SLC9A3 LRRC55 PAX7 SLC22A13 ARHGEF38 ARHGAP36
PRR18 ASPN TNFSF15 TNFSF14 ZNF575 TPTE SPAM1 HTR5A TMEM176A TNFRSF6B PDIA2 WNT3A GPR151 C19orf67 GREM1 TRIM75 OR52K1 VWA7 IL1B SPMIP3 FBXO40 PCDHA11 PRPH HLA-DOB ANKRD55
OR2L3 P2RY13 EVPLL SPO11 CALHM2 HKDC1 SLC11A1 CPA3 CPA2 CLEC4C ZNF593OS PRRT1B ANKRD53 PIP SCNN1B RASA4 SERPINB5 PLA2G2E HPGDS SLC17A6 DMRTB1 SIDT1 SPATA31H1 CRTAM FAM240C
CAPSL MYADML2 SIGLEC15 ADAMTSL4-AS2 TMEM31 PGR UBXN10 SLC38A8 CSDC2 QRFP LRRC25 ITGAX ISX LST1 SLITRK2 NUTM2A GPX5 C3AR1 HSPB7 TMEM150B SMIM22 CHRM1 DEFB134 SDSL KRT86
PSMA8 AGBL4 CLCNKB CAPN9 LAMP3 RNF222 PHOSPHO1 HS3ST6 HP RSAD2 GPRASP3 CABCOCO1 NIM1K ASB11 C18orf63 ARR3 DPRX TMEM270 AKR1B10 CCN5 ALAS2 ZNF366 LY6L A3GALT2 LRRC46
UBA6 PROM1 RIOX2 PPP6R3 RPRD1A NUDT14 HAUS2 NOB1 DCUN1D5 MFAP3L ZNF609 LCP1 SLC71A1 C12orf75 WBP2 MAP2K3 TMEM221 STK17B KIF21A ADCK1 FRAS1 TTC36 LSM10 RYR3 XRRA1
ATP6V1E1 CD47 KATNBL1 PPIL2 RRAGB SNAI3 SNN SUPV3L1 ALPK3 FEN1 SPICE1 SACK1G MCPH1 LARGE1 DNAJC24 MYO1B KCNH8 RMC1 NABP2 CADPS2 SARS2 BRD8 ENTR1 HACD3 SPOPL
TYW1B IKBKB TXNL4B ATP8A1 ECHS1 TMEM237 HSH2D IDO2 GAGE10 DEPP1 CCER2 MAPK8IP2 BMP8A ZNF484 SLC38A4 TTF1 SMC1A TAB1 MIEF1

Decreased expression (108):
ELFN2, BMP1, TRIL, EGFLAM, CRTC2, ADGRD1, DPCD, FLRT1, ABO, ARID5A, FAM161B, SCIN, OR2B6, TSHZ1, TICAM1, GNRHR, C8orf74, OR9H1, GPR20, OLIG1, TMPRSS11A, PCDHB13, GPR83, ZNF441, CYP2J2,
BTG4, EMP1, TTLL10, SLC6A13, ADAP1, RRH, LTA4H, KLK11, SCNN1D, PLCD4, LYPD5, CATSPERE, PANK4, HPS3, TOMM34, FTSJ1, SLC39A14, RAB3IL1, PICALM, PEX13, TOX4, CORO1B, PMPCB, UCK1, MTA2,
BBX, SNRNP70, ARHGAP32, AIM2, SENP1, LENG9, ING4, DARS1, H2BC26, DNASE2, SAE1, SOX6, DYRK1B, C22orf23, ADGRL2, SUPT7L, KIAA1143, LRRC17, DNAAF11, NDUFAF6, PCDHB3, CWC15, CACNA2D2, DAGLB, CEP57L1,
LZTS1, MDM4, VPS4A, QSOX2, GNPTG, DDX60L, TSC1, DDX49, ZNF780B, CNTNAP1, NKX3-1, AZU1, H2BC5, FAT2, NDUFAF5, MMP3, ACADS, ZNF485, HSDL1, USF1, BRPF3, IL17RC, LRRC37A, TOM1L1, COL11A1,
FERMT1, H2BC17, GSTM3, BEGAIN, WIZ, NFKBIB, UBXN2A, CSNK1G2

Gene set: PSD
pleckstrin and Sec7 domain containing. This gene encodes a Plekstrin homology and SEC7 domains-containing protein that functions as a guanine nucleotide exchange factor. The encoded protein regulates signal transduction by activating ADP-ribosylation factor 6. Alternative splicing results in multiple transcript variants. [provided by RefSeq, Aug 2012] (NCBI Entrez Gene Database, 5662)
